Organism: Homo sapiens
Source: Enrichr library LINCS L1000 Chem Pert Consensus Sigs
Set type: genes differentially expressed after treatment with a drug or compound
Resource: https://maayanlab.cloud/sigcom-lincs/#/Download

Up-regulated or higher (248):
FABP5 S100P RAP1B ZNF165 HMGCS1 KCTD5 GAB2 CTSL THBD IL6 HSPA13 DNAJB9 GABPB1 IFI27 SMOX MCL1 GPRC5A DNAJA1 KLF10 MAFG NFKBIA HSPA1A ABHD3 CYTH1 PIR
PDGFRL ID2 MT1X CHI3L2 PLA2G2A EIF1 NR4A1 NTRK2 DFFB KRT13 ADAMTS1 RIPK2 HECA SPART SOD2 ME1 SERPINH1 SPRR3 BLVRB P4HA2 RSRC2 ARC ID3 GPM6B EXOSC4
FASTKD5 CBR3 FOSL1 CHST11 FKBP11 HLA-B HSP90AB1 SNAPC1 ITM2C MAPKAPK5 CLEC3B PTP4A1 SIK1 QKI ATP6V1G1 AKR1C2 TNFAIP6 PHLDA1 AKR1C1 CREB5 GABARAPL1 UFD1 HMOX1 SAT1 MICB
SLC7A11 KLF2 ABHD5 PPP1R15A ANXA1 MTHFD2 RND1 HSD17B7 RAPGEF2 CHAC1 GADD45B ADGRG2 ITGAE CRYAB DDIT4 ATG101 CDK7 HBB COQ10B PELI1 SERINC5 GCLM TALDO1 CHIC2 CRELD2
CD55 HSPH1 RRAGD SQSTM1 NEU1 RIT1 GRWD1 BMP2 PMAIP1 KRT16 ADM SRGN HSPD1 GEM MAP1LC3B ARHGEF2 RAB5IF EIF1AY IER5 IFRD1 GADD45A GFPT2 CSRP2 RND3 KRT6A
AKR1B10 ATF3 KDM5D CHORDC1 BAMBI DUSP1 HSPA5 LIF HSPA8 TGIF1 PTHLH TUFT1 ABHD4 MMP1 HBD CLU PLPP3 FOSB CFD BTG1 TNIP1 DDX3Y NOTCH2NLA ZFP36 FOXO1
DDIT3 LYPD1 PAPSS2 BMP7 NAMPT JAG1 INHBA CXCL13 PLTP DSG3 JUNB NT5C2 TMEM100 NFIL3 BPGM IER3 CCNL1 RRAD CEMIP2 PCOLCE2 ICAM2 HSP90AA1 PPIF ATF4 HERPUD1
GCH1 STATH TFPI ARG1 CRISPLD2 IRF1 REXO2 SPRR2B NPC1 KLHL21 MAST4 RHOB RAB29 MNAT1 PRR4 JUN GLRX SGK1 TIPARP STC2 CDH19 SLC30A1 ODC1 GPX3 ANKRD12
HSPA6 DNAJB4 MAFB ITPKC TXNL4B RUBCNL IL11 ISG20 MSX1 ZFAND5 MLLT11 TXNRD1 LXN PLK2 C1QB UPP1 KLF4 IFNAR1 CXCL8 DUSP5 CSRP1 IRS2 OSER1 ARG2 RGS2
HBEGF CDKN1A CD163 MT1M DNAJB1 HSPB8 RHCG MRPL18 GULP1 WASHC4 TXNL1 CXCL2 MAFF FOS MYC CTH TRIB1 CORO1A HSPA2 UCHL1 SELE BAG3 STX12

Down-regulated or lower (248):
ABCC3, ACSF2, ACSL5, ADIRF, ADO, AGBL5, AGR2, AGRN, AK4, AKR7A2, ALB, ANPEP, ANXA4, AP1G2, APOH, ARHGDIB, ATP5ME, ATP8A1, AURKA, AUTS2, AZGP1, B4GAT1, BAD, BDH1, BIRC5,
BMI1, BST2, BUB1, C4BPB, CA12, CA9, CALD1, CAMK2N1, CAMKK2, CARD10, CBR4, CCDC85B, CCNA2, CCNB2, CCND1, CCNF, CDC20, CDC25B, CDC42EP3, CDCA3, CDCA8, CDCP1, CDK1, CEP55, CHN2,
COL17A1, COL1A1, COL1A2, COL3A1, COL4A5, COL4A6, CRABP2, CRYBG1, CTDSPL, CTPS2, CXADR, DCAF10, DDAH1, DDHD2, DEPDC1, DEPTOR, DHRS1, DHRS11, DLG3, DLG5, DLGAP5, DLK1, DMD, DNALI1, DTX4,
ECI2, EFR3A, EHBP1, EHF, EIF2S3, EML4, EPB41L4B, EPHX2, ERBB2, ERBB3, ERBB4, EREG, ESR1, ESRP2, ETFB, EVL, F2R, FAHD2A, FBP1, FGFR3, FKBP10, FOXM1, FST, GALNT12, GALNT7,
GANAB, GAS1, GATA3, GOLGA8A, GTF2I, HLA-DMB, HLF, HMG20B, HMGN3, HMMR, HOXC10, HOXC6, HS2ST1, HSD17B2, ICMT, ISOC1, JADE2, KIF18B, KIF20A, KIF2C, KIF4A, KLHDC2, KMO, LANCL1, LGALS1,
LGR5, LMNB1, LPCAT1, LRBA, LUM, MACROD1, MAD2L1, MARCKSL1, MEIS2, MELK, MET, MEX3D, MGP, MKI67, MMD, MRTFB, MSRB2, MST1, MUC1, MXRA5, MXRA7, MYB, MYCBP, MYO6, MYOF,
NCAPH, NEK2, NIPSNAP2, NMU, NPY, NR2F1, NREP, NSD2, NYNRIN, OLFM4, OXA1L, PAN2, PARP2, PBLD, PBX1, PCLAF, PCP4, PDZK1, PFN2, PIP, PLAAT4, PLEKHJ1, PLK1, PLPP2, PLS1,
PLSCR4, PNMA8A, PODXL, POSTN, PPM1H, PRC1, PROM1, PSD3, PTGIS, PTGS2, PTTG1, PUDP, RAMP1, RARRES1, REG1A, REG3A, RELN, RNF128, RUVBL1, SCRN1, SEMA3F, SEPHS1, SERPINA1, SERPINB6, SFRP1,
SH3BGRL, SH3BP4, SLC1A1, SLC35E2B, SLC37A4, SLC38A1, SLC39A6, SLC3A1, SLC4A4, SLC5A6, SLC75A1, SMC1A, SORL1, SPDEF, SRD5A1, ST6GAL1, STK39, STS, SUCLG2, SUV39H1, SVIL, SYT1, TAF15, TBC1D9, TFF1,
TFF3, TJP3, TLN1, TMC5, TMEM187, TMPRSS3, TNC, TNS3, TOP2A, TOX3, TP53, TPBG, TPX2, TRIM14, TSPAN8, TTC38, UBQLN2, UGT2B28, UNC13B, USP34, VTCN1, ZBTB18, ZMYM3

Gene list: Chrysenequinone
